Silenced gene: SLC66A3
Species: Homo sapiens
Database: CM4AI KOLF21J CRISPRi Gene Perturbation Atlas, Harmonizome

Up-regulated genes (220):
ADAT3 AK8 AKR1B15 ALDH3A1 ALG10B ALX1 AMER2 ANXA8 ART1 ASGR2 BCL2A1 BNC2 BTNL9 C1QL2 C20orf144 C9orf43 CA6 CALCA CAMP CBY2 CCDC190 CCDC42 CCDC85A CDRT15L2 CELA2A
CEP70 CFAP96 CFAP97D2 CFB CFHR1 CFI CFP CHMP3 CHRFAM7A CLEC18B CMPK2 CNOT3 COP1 CPA2 CPB1 CRH CSNK2A2IP CTSA CTXND1 CXCL2 CXorf58 CXXC1 DCAF5 DEFA5 DEFB106B
DHH DLL4 DNAJC14 DQX1 DYNAP EIF3CL ENTHD1 EPGN EXOC1L FAM135B FAM229A FGF5 FMO5 FOLR1 FOXO1 GALNT2 GALP GALR2 GATA1 GBP1 GFI1 GJA3 GNL3L GOLGA6B GOLGA6D
GPR151 GRAPL GRHPR GRIA2 GSC2 H3-3B HBE1 HCRTR1 HHLA1 HSPB7 IGFLR1 IL21R KANSL2 KCNE1 KCNT2 KRABD1 LAMB4 LETM2 LGALS12 LIN28B LITAFD LOC124902436 LRRC3 LRRC32 LRRC8E
LST1 MAG MAL MEPE METTL17 MGP MIB2 MICAL1 MIGA1 MINDY4B MLC1 MMP13 MON2 MPPED1 MS4A15 MSX1 MYOM3 NFILZ NGB NHLRC4 NISCH NKX6-1 NLRP14 NLRP3 NLRP9
NPAS4 NPIPA8 NPR2 NPY2R NUDT3 NUFIP1 OAS3 OCSTAMP OLIG3 OPRL1 OXGR1 OXLD1 PAX2 PCDHA7 PDK3 PER1 PHYHIP PI16 PIGZ PIH1D2 PITX2 PLA2G12B PLIN4 PPEF2 PPIH
PRR18 PRR4 PRTFDC1 PSKH2 PWP2 QDPR RASD2 RHAG RNF126 RNF224 ROPN1L RSAD2 RSPH10B2 SCARF2 SCGB1A1 SCN10A SDR9C7 SFRP5 SFTPB SGTA SIGLEC1 SLC32A1 SLC36A2 SLC5A9 SLC6A18
SLC6A20 SLCO1B3 SLITRK1 SMIM41 SOAT2 SPACA5 SPATA25 SPATA31G1 SPINT3 ST6GALNAC1 STARD6 STING1 TAF7L TBX18 TDRD10 TH THOC5 TIMP3 TLR4 TM7SF2 TMEM176B TMEM207 TMEM235 TMIGD3 TNIP3
TP53INP2 TRAPPC6A TRIM75 TRPC5OS TRPV5 TSPO2 TTC21A TTC22 UNK UTP23 UTS2B VAV1 VWA5B2 WNT7B WRAP73 YBEY ZEB2 ZNF436 ZNF648 ZNF678
